Organism: Homo sapiens
Source: Enrichr library RummaGEO DrugPerturbations 2025
Set type: genes differentially expressed after treatment with a drug or compound
Resource: https://rummageo.com/

Up-regulated or higher (5):
- CYP24A1 (cytochrome P450 family 24 subfamily A member 1)
- HRCT1 (histidine rich carboxyl terminus 1)
- NBPF1 (NBPF member 1)
- PRR5L (proline rich 5 like)
- RARRES2 (retinoic acid receptor responder 2)

Gene set: GSE143782 7 V 5 CALCITRIOL HUMAN
Study: GSE143782
